# Dissects Replicating Process Pancreatectomy GSE152730 1

Organism: Mus musculus
Source: Enrichr library RNAseq Automatic GEO Signatures Mouse
Set type: genes differentially expressed between conditions of a GEO RNA-seq study

Up-regulated or higher (250):
Hbb-bt, Fam81a, H4c17, Sh3bp5l, Adam10, Veph1, Lamb2, D130052B06Rik, Igsf21, Wfdc17, Mpp7, Pou3f3, Ctla2b, Gpc6, Sim1, Dock8, GM17305, Tmsb10b, Lrrc23, GM10800, Galnt1, AW551984, Cmtm5, Trpm5, Ndrg1,
Vegfd, Fxyd1, Rgs5, Ehf, Ppil3, Crebrf, Ndst4, Lrrc36, Ing1, Mtrr, Casq2, Ap3m2, Fabp3-ps1, Chl1, Utp11, Upp1, Gpr27, Filip1l, H2ac23, Gm13268, Kcnab1, Slc28a3, Pear1, Klhl24, Gm13535,
Tpm2, Tmem106a, Nat14, Prpf18, Rbms3, Fxr2, Nap1l3, Noct, Tifa, Cdk2ap1rt, Il17f, Kcnn1, Rasgrf2, Crispld2, Vwa1, Csmd3, Ces2b, Ednra, Tmsb4x, Rpl38, Igfbp5, Mrpl52, Nr3c2, Paqr7, Mt1,
Plekha2, Plekhm3, Radil, C2cd3, Enpp1, Sh3bgrl, Gm17971, Mamld1, Trim12a, Tinagl1, Gm13611, Zfhx3, Kcna2, Fez2, Thap2, Rps27, Abca8a, Tmsb15b1, Rps6ka6, Capsl, Hspbap1, Gm2810, Cmya5, Bcl10, Higd1a,
H4c8, Sorcs1, BC051142, Gstm2, Smg7, Mafb, H4c16, Glt28d2, Schip1, Ctxn2, Zfp462, Basp1, Prdm2, Wnk3, Aplp2, Ifi208, Cd302, Npm3, Ccdc17, Mcur1, Pla2g2c, Notch4, Hmga1, Caprin2, Rpl37rt,
Chd3, Mlph, Fbln5, Gm21596, Ccng2, Cyp4x1, Arg1, Atp1b2, 4931440P22Rik, Il4ra, Hmgcs2, Lpin1, Ermp1, Lpl, Arhgef2, Natd1, Sfrp5, Gm13665, Xkr8, Cbx7, Atp1a2, Acbd4, Irx1, Cldnd1, Drc1,
Ly6m, Dpyd, Irx2, Zeb2, Dpp10, Klb, Armh3, Slc15a2, Nqo1, Dhx37, Cav1, Pou6f2, Rrp15, Tgfb2, Med13, Arhgef40, Gcg, Slc7a2, Tsc22d3, Ercc5, GM10025, Daam2, Itgbl1, Abhd4, Flcn,
Hba-a1, Zbtb7c, Pierce1, Col5a2, Rasgrp2, Pdk4, Gm16459, Vwde, Thra, Duxbl1, Dtx3l, Acss3, P2ry14, Ntm, Usb1, Gm28530, Nom1, D130007C19Rik, Sst, E2f3, Eml2, Atp4a, Thsd7a, Sox11, Cd248,
R3hdm2, Cetn4, Cdc42ep3, Aebp1, Col27a1, Adora2b, Zbtb4, Sgip1, Anp32a, Gm45105, Rasl12, Gpr75, Nr2f2, Was, Dmrta1, Chek2, Tub, Rigi, Efna2, Gm13532, Plac9, Nxph1, Ttr, Tspan12, Dennd1a,
Gm5431, Ptprz1, Gask1b, Lyrm2, Ifit1, Cdnf, Gria2, Niban1, Erbb3, Homez, Bcdin3d, Tmem179, Ccdc28a, Gbp4, Sptbn2, Srcap, RP23-121M22.6, Akr1c19, Zfp458, C920009B18Rik, Nfib, Cecr2, Zfp532, Gm7638, Tmem59l

Down-regulated or lower (250):
2810025M15Rik, 4930503L19Rik, Aaas, Acot11, Acsl6, Alg3, Ap3d1, Aplf, Apmap, Ark2n, Asb5, Asphd1, Atp5po, Bhlha15, Brca1, Ca15, Cacfd1, Camk1d, Ccdc134, Ccdc66, Cd164l2, Cdc6, Cdc7, Cdk18, Cdk5rap3,
Chpf2, Ciao3, Cisd1, Clic5, Cnpy3, Cope, Coq7, Cox18, Cox5b-ps, Cpox, Creld2, Csrp2, Ctu2, Ctxnd1, Dad1, Dapl1, Dbr1, Ddx49, Ddx56, Derl3, Dhdds, Diaph3, Dnajb11, Dnajb9, Dnajc3,
Dnmt1, Dpagt1, Dpp3, Dscc1, Dtl, Dtymk, Dxo, E2f8, Edem2, Eepd1, Eif2d, Eif3g, Emilin1, Enkd1, Erp29, Fam174b, Fhl2, Fkbp11, Fkbp2, Folr1, Fpgs, Frmd5, Gale, Gcat, Gmppb,
Gng12, Gpx2, Gucy2c, H13, H2ac20, Haus4, Hbegf, Hdac10, Hdlbp, Hells, Hid1, Hilpda, Hjurp, Hsd17b12, Hsp90b1, Hspa5, Ift38, Ipo13, Kcnab2, Kcnh3, Kcnip2, Knstrn, Krt18, Ldhd, Ldlrad3,
Lgals12, Lig1, Lipo3, Lrrc59, Lrrc73, Lrwd1, Lsm4, Mad2l1, Maged2, Manf, Mcm2, Mcm3, Mcm4, Mcm5, Mcm6, Mdh1, Metap1, Misp, Mkrn2, Mogs, Mphosph8, Mrps12, Mrps34, Mslnl, Mtr,
Mus81, Mvb12a, Myrip, Naf1, Ncapd2, Ncaph, Ndufaf1, Ndufv1, Necab2, Nipa2, Nme1, Nme2, Nmral1, Myc, Nop56, Nop58, Nploc4, Nubp2, Nucb2, Nup35, Nup85, Nxt1, Olfm3, Ostc, Otud6b,
P2ry1, P4hb, Pcna, Pdia6, Pex5l, Pgk1, Pip4k2a, Pitpnm1, Plcxd1, Plp2, Pold1, Pold2, Rpa2, Ppa1, Ppan, Ppib, Ppie, Preb, Prr22, Ptger1, Puf60, Pycard, Pycr1, Pyy, Rab11fip5,
Rae1, Rbl1, Reg3a, Rfc2, Rgs2, Riox2, Rpl7l1, Rpn1, Rpn2, Rusc1, S100z, Sacs, Samd10, Scamp3, Scfd1, Scml2, Sdf2l1, Sec11c, Selenos, Senp5, Serp1, Serpina7, Spp1, Slc25a25, Slc2a6,
Slc35b1, Slc39a7, Slc75a1, Snx8, Spag5, Spc25, Srm, Srp19, Ssr2, Ssr4, St7, Stil, Stt3a, Sult4a1, Syt5, Tcf19, Tex2, Tfg, Timeless, Tinf2, Tmed3, Tmem154, Tmem160, Tmem208, Tmem248,
Tnfrsf11b, Tonsl, Topbp1, Topors, Trabd, Trim37, Trmo, Trmt1, Trmu, Tubb5, Tubgcp5, Txndc11, Tyw1, Uba5, Uhrf1, Vars1, Wdpcp, Wdr43, Wdr90, Xab2, Xpo5, Yipf5, Zfp324, Zfp563, Zfp951

Study: GSE152730
